# Rucaparib (phosphate)_SNU-423

Organism: Homo sapiens
Source: Harmonizome dataset Tahoe Therapeutics Tahoe 100M Perturbation Atlas
Set type: drug perturbation
Association: gene-drug perturbation associations by differential expression of gene following drug perturbation
Measurement: gene expression by RNA-seq

Rucaparib (phosphate) perturbation in SNU-423 cell line (Tahoe Therapeutics)

Increased expression (100):
- MYH9 (myosin heavy chain 9)
- FN1 (fibronectin 1)
- VEGFA (vascular endothelial growth factor A)
- EEF2 (eukaryotic translation elongation factor 2)
- FTH1 (ferritin heavy chain 1)
- AHNAK (AHNAK nucleoprotein)
- TRIO (trio Rho guanine nucleotide exchange factor)
- EEF1A1 (eukaryotic translation elongation factor 1 alpha 1)
- NAV2 (neuron navigator 2)
- DCBLD2 (discoidin, CUB and LCCL domain containing 2)
- FLNA (filamin A)
- OGA (O-GlcNAcase)
- COL6A3 (collagen type VI alpha 3 chain)
- ANXA2 (annexin A2)
- SMAD3 (SMAD family member 3)
- FNDC3B (fibronectin type III domain containing 3B)
- EIF4G2 (eukaryotic translation initiation factor 4 gamma 2)
- ZMIZ1 (zinc finger MIZ-type containing 1)
- ZFAND3 (zinc finger AN1-type containing 3)
- SPAG9 (sperm associated antigen 9)
- CD44 (CD44 molecule (IN blood group))
- SPTBN1 (spectrin beta, non-erythrocytic 1)
- SPARC (secreted protein acidic and cysteine rich)
- SDC4 (syndecan 4)
- ELL2 (elongation factor for RNA polymerase II 2)
- TMSB4X (thymosin beta 4 X-linked)
- NT5C2 (5'-nucleotidase, cytosolic II)
- AFDN (afadin, adherens junction formation factor)
- HIF1A (hypoxia inducible factor 1 subunit alpha)
- PDE10A (phosphodiesterase 10A)
- NPM1 (nucleophosmin 1)
- HLA-C (major histocompatibility complex, class I, C)
- AKAP12 (A-kinase anchoring protein 12)
- ARRDC3 (arrestin domain containing 3)
- APP (amyloid beta precursor protein)
- ANLN (anillin, actin binding protein)
- ATP13A3 (ATPase 13A3)
- PPARD (peroxisome proliferator activated receptor delta)
- ZNF292 (zinc finger protein 292)
- LPP (LIM domain containing preferred translocation partner in lipoma)
- KDM3A (lysine demethylase 3A)
- ATXN1 (ataxin 1)
- HELZ (helicase with zinc finger)
- NEDD4L (NEDD4 like E3 ubiquitin protein ligase)
- SERPINE1 (serpin family E member 1)
- HNRNPA2B1 (heterogeneous nuclear ribonucleoprotein A2/B1)
- FHIP1A (FHF complex subunit HOOK interacting protein 1A)
- MKI67 (marker of proliferation Ki-67)
- DENND5A (DENN domain containing 5A)
- VCAN (versican)
- LCORL (ligand dependent nuclear receptor corepressor like)
- RPS3 (ribosomal protein S3)
- AKT3 (AKT serine/threonine kinase 3)
- FNIP1 (folliculin interacting protein 1)
- CADM1 (cell adhesion molecule 1)
- PABPC1 (poly(A) binding protein cytoplasmic 1)
- RB1CC1 (RB1 inducible coiled-coil 1)
- ICAM1 (intercellular adhesion molecule 1)
- USP9X (ubiquitin specific peptidase 9 X-linked)
- SOD2 (superoxide dismutase 2)
- ITGB1 (integrin subunit beta 1)
- NAMPT (nicotinamide phosphoribosyltransferase)
- MARCHF6 (membrane associated ring-CH-type finger 6)
- NAP1L1 (nucleosome assembly protein 1 like 1)
- MYOF (myoferlin)
- HUWE1 (HECT, UBA and WWE domain containing E3 ubiquitin protein ligase 1)
- PICALM (phosphatidylinositol binding clathrin assembly protein)
- SBF2 (SET binding factor 2)
- KLF6 (KLF transcription factor 6)
- FLNB (filamin B)
- COL5A1 (collagen type V alpha 1 chain)
- IGF2BP2 (insulin like growth factor 2 mRNA binding protein 2)
- PTPRJ (protein tyrosine phosphatase receptor type J)
- HIPK2 (homeodomain interacting protein kinase 2)
- CDK19 (cyclin dependent kinase 19)
- ABTB3 (ankyrin repeat and BTB domain containing 3)
- UVRAG (UV radiation resistance associated)
- NCKAP1 (NCK associated protein 1)
- EIF4H (eukaryotic translation initiation factor 4H)
- CKAP5 (cytoskeleton associated protein 5)
- KDM6A (lysine demethylase 6A)
- WDFY1 (WD repeat and FYVE domain containing 1)
- ANKRD11 (ankyrin repeat domain 11)
- GLS2 (glutaminase 2)
- HNRNPA1 (heterogeneous nuclear ribonucleoprotein A1)
- TPM3 (tropomyosin 3)
- THBS1 (thrombospondin 1)
- WAC (WW domain containing adaptor with coiled-coil)
- SLC41A2 (solute carrier family 41 member 2)
- TEX10 (testis expressed 10)
- TNS3 (tensin 3)
- SLC2A1 (solute carrier family 2 member 1)
- ITPR3 (inositol 1,4,5-trisphosphate receptor type 3)
- THBS2 (thrombospondin 2)
- RPS2 (ribosomal protein S2)
- CALU (calumenin)
- TENT5A (terminal nucleotidyltransferase 5A)
- OGT (O-linked N-acetylglucosamine (GlcNAc) transferase)
- MSN (moesin)
- ERBIN (erbb2 interacting protein)

Decreased expression (100):
- VIM (vimentin)
- FTL (ferritin light chain)
- GAPDH (glyceraldehyde-3-phosphate dehydrogenase)
- TMSB10 (thymosin beta 10)
- IER3 (immediate early response 3)
- MARCKS (myristoylated alanine rich protein kinase C substrate)
- EGR1 (early growth response 1)
- IFIT3 (interferon induced protein with tetratricopeptide repeats 3)
- EDIL3 (EGF like and discoidin domains 3)
- IFIT2 (interferon induced protein with tetratricopeptide repeats 2)
- HSPA5 (heat shock protein family A (Hsp70) member 5)
- PLIN2 (perilipin 2)
- HSP90B1 (heat shock protein 90 beta family member 1)
- CTSD (cathepsin D)
- BTG1 (BTG anti-proliferation factor 1)
- RPS24 (ribosomal protein S24)
- ZMYND8 (zinc finger MYND-type containing 8)
- PNRC1 (proline rich nuclear receptor coactivator 1)
- TAPBP (TAP binding protein)
- RPS6 (ribosomal protein S6)
- LDHA (lactate dehydrogenase A)
- IFI16 (interferon gamma inducible protein 16)
- IQCJ-SCHIP1 (IQCJ-SCHIP1 readthrough)
- VCL (vinculin)
- IFITM3 (interferon induced transmembrane protein 3)
- HILPDA (hypoxia inducible lipid droplet associated)
- RPLP1 (ribosomal protein lateral stalk subunit P1)
- PHLDA1 (pleckstrin homology like domain family A member 1)
- EIF2AK2 (eukaryotic translation initiation factor 2 alpha kinase 2)
- HMGA1 (high mobility group AT-hook 1)
- ZFP36L1 (ZFP36 like 1 zinc finger CCCH-type)
- EIF1 (eukaryotic translation initiation factor 1)
- RPS23 (ribosomal protein S23)
- PTMA (prothymosin alpha)
- LOC102724023 (glutamine amidotransferase class 1 domain containing 3B)
- EXT1 (exostosin glycosyltransferase 1)
- IFITM1 (interferon induced transmembrane protein 1)
- SCD (stearoyl-CoA desaturase)
- PARP14 (poly(ADP-ribose) polymerase family member 14)
- PDIA3 (protein disulfide isomerase family A member 3)
- SFRP1 (secreted frizzled related protein 1)
- SLC38A2 (solute carrier family 38 member 2)
- TIMP2 (TIMP metallopeptidase inhibitor 2)
- HLA-B (major histocompatibility complex, class I, B)
- BASP1 (brain abundant membrane attached signal protein 1)
- TCEAL9 (transcription elongation factor A like 9)
- VDAC1 (voltage dependent anion channel 1)
- IER2 (immediate early response 2)
- LOX (lysyl oxidase)
- IFI6 (interferon alpha inducible protein 6)
- S100A9 (S100 calcium binding protein A9)
- ARL4C (ARF like GTPase 4C)
- HSP90AA1 (heat shock protein 90 alpha family class A member 1)
- KTN1 (kinectin 1)
- RPL31 (ribosomal protein L31)
- TXNIP (thioredoxin interacting protein)
- ASPH (aspartate beta-hydroxylase)
- RIGI (RNA sensor RIG-I)
- MORF4L2 (mortality factor 4 like 2)
- CITED2 (Cbp/p300 interacting transactivator with ED-rich tail 2)
- KYNU (kynureninase)
- XIAP (X-linked inhibitor of apoptosis)
- TRIM5 (tripartite motif containing 5)
- FRMD4A (FERM domain containing 4A)
- RPS14 (ribosomal protein S14)
- C6orf62 (chromosome 6 open reading frame 62)
- SP100 (SP100 nuclear body protein)
- WBP2 (WW domain binding protein 2)
- AKAP9 (A-kinase anchoring protein 9)
- MX1 (MX dynamin like GTPase 1)
- TAX1BP1 (Tax1 binding protein 1)
- RPL23 (ribosomal protein L23)
- SOX5 (SRY-box transcription factor 5)
- IFIH1 (interferon induced with helicase C domain 1)
- ATRX (ATRX chromatin remodeler)
- LGALS3BP (galectin 3 binding protein)
- IMMP2L (inner mitochondrial membrane peptidase subunit 2)
- SLC38A1 (solute carrier family 38 member 1)
- GOLGB1 (golgin B1)
- SAMD9 (sterile alpha motif domain containing 9)
- PSMA7 (proteasome 20S subunit alpha 7)
- ENO2 (enolase 2)
- NRN1 (neuritin 1)
- NOL7 (nucleolar protein 7)
- IL6 (interleukin 6)
- WWOX (WW domain containing oxidoreductase)
- NCKAP5 (NCK associated protein 5)
- ISG15 (ISG15 ubiquitin like modifier)
- ZRANB2 (zinc finger RANBP2-type containing 2)
- UQCRQ (ubiquinol-cytochrome c reductase complex III subunit VII)
- TIMP1 (TIMP metallopeptidase inhibitor 1)
- SOX4 (SRY-box transcription factor 4)
- TNFSF10 (TNF superfamily member 10)
- CDK6 (cyclin dependent kinase 6)
- YWHAZ (tyrosine 3-monooxygenase/tryptophan 5-monooxygenase activation protein zeta)
- RPS19 (ribosomal protein S19)
- CALM1 (calmodulin 1)
- MX2 (MX dynamin like GTPase 2)
- MAGT1 (magnesium transporter 1)
- WDR45B (WD repeat domain 45B)
